TWIST1 OE MOUSE GSE50002 CREEDSID GENE 1076
Mus musculus, Enrichr library TF Perturbations Followed by Expression

Study: GSE50002
Set type: genes differentially expressed after knockdown, knockout, mutation or overexpression of the named gene
Resource: http://www.ncbi.nlm.nih.gov/geo/

Up-regulated or higher (284):
Tdrd7 Ccn2 Ap4e1 Prkar2b Mblac2 Apobec1 Ak1 Mcts1 Eid1 Nabp1 Parp14 Nuak1 Irf9 Ccdc88a Mir491 Ube2w Oasl2 Ifit3 Ranbp9 Snord1b Oard1 Rdh14 Kbtbd8 Fam171b Dscc1
Btc Pmp2 Ppp2r5a Fam72a Fam13b Depdc1a Sgo1 Snord87 Naaladl2 Cenpc1 Xrn1 Arhgef12 Ifi27 Gzf1 Otud1 Oas3 Glcci1 Tor3a Slc25a40 Kif20b Top1 Rpgr Poglut3 Mis18bp1 Slc4a1ap
Cenpq Card6 Lcorl Scarb2 Cavin2 Id1 Wdr47 Samd9l Mettl5 Lrrcc1 Usp18 Mir466 Cpap Snord73b BOD1L1 Mtr Senp8 Ankrd12 Cspp1 G2e3 Trim21 Ptpn22 Dnal1 Tap1 Upf2
Mfsd11 Scarna13 Trim14 Mir100 Etaa1 Etv5 Riok1 Arhgap18 Thoc2 Tlr3 Eid3 Nmi Map2 Znfx1 Bst2 Arhgap6 Dusp1 Snora73a Vps37b Rbpms2 Bbs12 Hoxa1 Plk3 Cth Trim59
Masp1 C1galt1c1 Pnpt1 Clec2d Lats2 Smad7 Lemd3 Esd Zbtb7a Hmgn5 Gbp3 Zfyve16 Plscr2 Srr Atp6v1b2 Ccdc18 Ift74 Rpap3 Dlx2 Gbp7 H1f10 Rnf24 Gadd45a Tstd3 Rfesd
Stat1 Rbmx Eif2ak2 Adar Megf10 Rabgap1l Lgals3bp Tomm5 Golga4 Ttc7b Aqp11 Cep192 Hoxb13 Mga Ifi211 Ube2l6 Slc30a4 Dclre1c Mx2 Mir186 Trim25 Oas2 Tigit Cenpw Rbm41
Slc15a3 Nmnat1 Dnajc13 Cenpe Snord47 Shox2 Dusp10 Magohb Sp100 Isg15 Odf2l Snord52 Slc16a10 Rab18 Rif1 Rdh10 Col12a1 SNORA2C Cwf19l2 Irf7 Phldb2 Snora2b Sp140 Gpnmb Spdyaos
Mir19a Herc6 Plec Ghr Intu Hint3 Pik3r3 Rtp4 Hyls1 Cstf3 Sfxn4 Ccnf Tlr4 Chordc1 Mx1 Txndc16 Chn1 Frmd5 Ly96 Ifit1 Mitd1 Mov10 Zc3h13 Vwa5a Mybl1
Ctso Trip11 Swt1 Cep70 Rigi Spink8 Rsad2 Mapre2 Fgb Adamts6 Hnrnpa3 Mllt11 Lrig2 Dnm3os Tut4 Zbtb41 Flvcr2 Rnf213 Ifi44 Echdc1 Rassf4 Fam110c Plpp3 Agl Cenpk
Ifitm3 Wdr44 Cemip2 Arl5a Helz2 Ddx50 Arhgap12 Pdcd10 Twist1 Ankrd49 Gins1 Thap2 Zbed3 Spaca6 Cep170 Cfap69 Lsm5 Ddias Gadd45g Irgm1 Opn3 Snora73b Cry1 Dusp6 Glrx3
Rny1 Ccl5 Ddx60 Bbs4 Pdcd4 Cdc25c Dtx3l Stat2 Caap1 Usp11 Folh1 Myc Zup1 Snora19 Sema5a Kin Rnd3 Snord38a Rnf217 Slc35d1 Cd52 Ifna13 Pitpnc1 Tent5a Prkce
Xaf1 Sfmbt2 Spo11 Orm1 Sclt1 Pml Rad54l2 Snord58b Gbp2

Down-regulated or lower (170):
Efna1, Steap4, Fxyd5, Dpep1, Dhcr24, Coq3, Spryd3, Fosb, Hhat, Mir155, Rab42, Sdc1, Cadm2, Idh1, Dtx4, Wnt6, Npnt, Gpr146, Bmpr1b, Edn1, Porcn, Mir23a, Rab27a, Spint1, Gfra1,
Mustn1, Ddit4, Myl6, Dnajb9, Msmo1, Prss8, Sparc, Nr1d1, Bbs9, Npy, Timp2, S100a14, Krt14, Tnp1, Ighm, P4ha3, ADH1A, Tgm2, Aldoc, Krt15, Cxcl2, Cyp51, Tmem223, Sod1, Lamb3,
Msln, Ogn, Gpd1, Rtl1, Slurp1, Tsnax, Mir27a, Pnrc1, S100a4, Mapk13, Krt4, Smarcd3, Ptgs1, Cpm, Tnfaip3, Fos, Olfml3, Klf10, Krt7, Cd9, Acsf2, Postn, Slc43a2, H1f1, Pparg,
Herpud1, Angptl7, Mir338, Rarres1, Dhcr7, Igfbp5, Zfp36, Gusb, Sulf2, Cdkn1a, Entpd3, Tmed9, Nfkbiz, Snora31, Nr4a2, Scnn1g, Nfkbid, Tnxb, Snora44, Sdc3, Adh7, Chid1, Bmf, Glipr2, Lxn,
Fbln2, Elf3, Cemip, Scgb1a1, Krt79, Bst1, Tnip1, Tcn2, Agt, Mir342, Gsta4, Rbm47, Obp2a, Krt19, Cldn1, Rnf187, Adam22, Lce1c, Arg1, Lhpp, Ifi30, Lamc3, Lpin1, S100a16, Hmgcs1,
Txnip, Tmsb4x, Mageb4, Nfkbie, Krt8, Gpc1, Mvd, Spon1, Ier3, Tnnt2, Cxcl5, Irf1, Anxa8, Ppp1r1b, Aldh1a3, Gstm1, Rel, Cgref1, Stap2, Krt13, Ceacam1, Nfkbia, Ehf, Cxcl1, Cish,
P2ry2, Ecm1, Wnt4, Jup, Dcps, Tmem100, Eno3, Ephx1, Krt17, Cd28, Plac8, Vpreb1a, Slpi, Stra6, Bcl3, Scnn1a, Lama4, Serping1, Pdk2, F3
